Organism: Homo sapiens
Source: Enrichr library RNAseq Automatic GEO Signatures Human
Set type: genes differentially expressed between conditions of a GEO RNA-seq study

Up-regulated or higher (250):
A2M ABI3 ACKR1 ACSL5 ACTR3B ADAM15 ADAMTS4 ADCY4 ADRB2 AK4 ALDH1A2 ALS2CL ANO2 ANO4 ANXA3 AOPEP APOL1 APOL3 AQP3 ARHGAP23 ARHGEF3 ARL4C ARL4D ASRGL1 ASS1
BFSP1 BMX BTG2 C1orf115 C1orf198 CADPS2 CALML4 CAMK2D CARHSP1 CARMIL1 CASP1 CASP10 CAV1 CCDC69 CCDC85C CCL14 CCM2L CD34 CD55 CD59 CDC25B CERT1 CFB CFI CFP
CLIC2 CLU CMAHP CMKLR1 CNKSR3 COQ8A CRNN CROT CSF2RB CTSH CTSL CYYR1 DDIT4 DHCR24 DIPK2B DNASE1L1 DUSP23 ECSCR ELMO1 ELOVL6 EPHA4 EZR FAM107A FAM117A FDFT1
FLI1 FLOT2 FNDC4 FTL GALNT15 GIMAP1 GIMAP2 GIMAP4 GIMAP5 GIMAP6 GIMAP7 GIMAP8 GMPR GP6 GPAT2 GPD1L GPRC5A GPRC5B GRK5 GSDMC GSTM3 HDAC1 HEG1 HID1 HLA-E
HSD17B2 HSPA12B HYAL1 ICAM1 IFI16 IFITM2 IFITM3 IGFBP4 IGFBP6 IL3RA IL6R IRF1 ITGA6 ITGB4 ITPK1 KAZN KCNJ12 KCNK6 KCNN4 KCTD12 KIF19 KLF2 KLF4 LDLRAP1 LGALS9
LHX6 LIMS2 LMCD1 LMO2 LMO7 LOX LPCAT1 LPCAT4 LRRC32 LTF LYN LYPD5 LYVE1 MALL MANSC1 MMP1 MN1 MOB2 MPZL2 MTARC2 MTMR9LP MYEOV MYZAP NAGA NDRG1
NDUFA8 NEDD4L NHSL3 NID1 NIPAL3 NLRP2 NOB1 NOS3 NPR1 NQO1 NTN4 NUDT16 OAF ORAI3 OSMR PARP9 PCDH12 PDE2A PDIA5 PDK4 PIK3C2B PIR PLA1A PLAAT3 PLAC8
PLCB2 PLCD3 PLEKHG1 PLPP3 PMP22 PODXL PPP1R13B PPP2R2C PRICKLE1 PRICKLE4 PRKCE PROS1 PSMB8 RAB11A RAPGEF5 RASA4 RNASE1 RNF125 RNF145 RP11-61L23.2 S100A10 S1PR1 SELP SERPINB1 SIAE
SLC43A3 SLC8B1 SLCO2A1 SNN SOCS3 SOD2 SORBS2 SOX13 SPNS2 SPRYD3 SPTLC2 SQOR ST6GALNAC1 STARD8 STING1 STOM SULF2 SULT1A4 SYNE3 SYNGR2 TAP1 TBC1D2 TCN2 TEK THBD
THSD1 TM4SF1 TM4SF18 TMEM140 TMEM88 TMTC1 TNFRSF1B TNFSF4 TNXB TRNP1 TSC22D3 TSPAN18 TSPAN7 TUBA4A TXNIP UBE2F UBE2L6 UCP2 VAMP8 VSIR VWCE VWF WARS1 ZNF185 ZNF438

Down-regulated or lower (250):
ABCA6, ABCA8, AC112198.1, ADAMTS12, ADD3, ALDH1A1, ALX1, AMPH, AMTN, ANGPT2, ANTXR2, ARMCX2, ARSJ, ASB1, ASNS, ATOH8, ATP1B1, ATP7A, BGN, BIRC2, BMPR1A, BPGM, CABLES1, CALD1, CAMK1D,
CBS, CCDC68, CCDC80, CCDC85A, CCN2, CCNJL, CD163L1, CDK14, CEP170, CERK, CHRNA6, CHST1, CLCN4, CLMP, COL4A1, COL5A1, CRISPLD1, CST1, CTD-2331H12.8, CXADR, CXCL8, CXCR4, CYBA, DAAM1, DCBLD1,
DCBLD2, DCHS1, DIP2C, DIRAS1, DIXDC1, DKK3, DLC1, DNAJC12, DOCK10, DPYSL3, DSE, DSEL, DTNA, E2F7, EDA2R, EDIL3, ELL2, ENC1, EPB41L3, ERCC6, ERRFI1, ESM1, ETV1, F2RL1, FAT1,
FBLN5, FER1L6, FHOD3, FILIP1L, FLRT2, FN1, FNDC3B, FSTL3, GALNT10, GBA2, GDF6, GDF7, GLDC, GLIPR1, GMFB, GNAI1, GPR143, GPR37, GPX8, GRAMD1B, GRB10, GREM1, HBEGF, HECW2, HEY2,
HHIP, ID3, IDS, IL6ST, INHBA, INSYN2B, ISOC1, ITGA2, ITGAV, KIAA0040, KIT, KLHL13, KLHL4, KRT7, KSR2, LIPG, LPXN, LRIG1, LRRC17, LTBP1, LYPD1, MAL2, MAML3, MAP1B, MAP7D3,
MARK1, MEST, MGP, MICAL1, MICAL2, MLLT11, MMP10, MOV10L1, MRC2, MS4A6A, MSANTD3-TMEFF1, MSMP, MYADM, MYO1D, MYO6, NABP1, NBPF14, NDN, NEGR1, NEXN, NF2, NINL, NOL4L, NRIP3, NT5DC2,
NUDT4, OSGIN2, P3H2, P4HA3, PAK1, PANX1, PCDH10, PCDH9, PCSK6, PDE3A, PDE3B, PDE5A, PDGFB, PEG10, PGM2L1, PIEZO2, PLA2G4A, PLA2R1, PLEKHG2, PLPP4, PLXNA4, PMEPA1, POSTN, PPARG, PRKACB,
PTGS1, PTGS2, PTK7, PTPN22, PTPRK, PVR, RAB3B, RAI14, RASSF2, RFX2, RGL1, RGS4, RGS5, RHOBTB3, RIMS2, RNF121, RNF144A, RNF152, RNF24, ROBO1, RTN4, RUNX1, S1PR3, SDC2, SEMA3D,
SEMA6D, SERPINE1, SFRP1, SGK1, SH3BP4, SHC3, SIM1, SIPA1L1, SKIL, SLC6A15, SLC7A2, SLITRK4, SMAD6, SMURF2, SORT1, SOX4, SP8, SPARC, SPECC1, ST8SIA4, STC2, STK26, SULT1E1, TCF4, TFPI2,
TGFB2, TGFBI, THSD4, TIPE3, TMEM47, TMOD1, TNFRSF10D, TNFSF15, TRAF1, TSPAN13, TUSC3, VCAN, VEPH1, VMP1, VNN1, WWTR1, YAP1, YIPF5, ZC4H2, ZFHX4, ZMYND8, ZNF117, ZNF175, ZNF516, ZNF704

Gene set: Fibronectin Rescue Ccm3-Deficient Independent GSE137426 1
Study: GSE137426
